Set: Genes Up-Regulated In Expression In Expanded CAG Repeats Vs Control ESCs After 6D Of Neuronal Differentiation GSE9760
Species: Homo sapiens
Database: Enrichr library HDSigDB Human 2021
Study: GSE9760
Set type: gene signatures collected for Huntington's disease research
Resource: https://www.hdinhd.org/

Genes (982):
ADGRL1, GAS1, DNAI2, LRRN3, CCDC30, MLLT6, MDH1, TTLL7, CLDN34, VIP, MSX1, FLRT2, IST1, BRSK2, NDP, DOCK3, TAF15, ABHD13, PTF1A, PHF21A, FAM204A, GSK3B, SNCA, NAP1L2, PLCXD2,
ASXL3, GRIA2, MLX, NLGN1, NEFL, C1QTNF4, HMGN3, PCDHB2, NAV2, MATR3, WRN, PHF21B, KDM6B, FGF13, NTN4, NRN1, LPL, SRPK2, SIAE, DCHS1, LETM2, TBC1D30, SCAI, PRXL2A, GADD45GIP1,
PAPOLG, RBL2, NEDD4L, PPP2CA, RAD51D, NONO, CEP112, AHSA2P, GDPD1, AXIN2, PPP6R3, OXCT1, SLC20A1, ATCAY, MTG1, ENTPD1, USP29, LRRC4C, TLCD3B, GGT7, FBXW2, ZYG11B, FEZF1, TLK2, NDN,
NEURL1, CCT4, DNAJA2, ACTR2, GALNT12, TLX3, GPM6B, SOX5, ZRSR2, PPM1K, RAB40AL, SOX6, ATP6V1H, UBE2W, ABI2, ACACA, LONRF3, ZFHX4, GALNT2, PRRX1, SORCS3, ZFX, ZNF827, PHIP, KHDRBS2,
UNC5C, EPB41L3, CACNB4, PSIP1, NFIB, EVI5L, SCN2B, XPR1, MBP, INTS2, POU3F3, PLEKHB2, AGO4, FGFR2, NF1, NEK1, CNOT6, SEZ6L2, COPS3, MAB21L1, ABCG4, PDCD10, SPOCK3, STAT3, TMEM59L,
SPAG9, CDK5R1, RAB3D, MAP4K4, RAB33A, KLHDC8B, LGALSL, SUGP1, ACSL3, HOOK1, VSTM2A, USP47, LTBP1, CMIP, SMARCA2, DIP2C, ALKBH5, DMRTC1B, TMEM163, DUSP18, ACSS2, PDE2A, SREBF1, CDKN2C, BBS1,
H3C2, RABEP1, MON1B, SOX4, SLITRK5, HNRNPAB, COMMD1, CUX2, TRAM1L1, IGFBP4, NEIL3, MXI1, FAT4, KLHL1, JAM2, NEK3, TBR1, LPGAT1, KIF3A, GRIK2, RSPRY1, CRMP1, NCOR1, ZDHHC1, ARHGEF7,
ATL1, USP40, NSG2, STXBP4, IKBKB, SGSM1, ADAMTS3, FADS2B, ZBTB4, RFLNB, SKIDA1, MEGF11, C1D, NAP1L5, DTL, GSTM2, HPGD, MTMR4, DUSP26, EFNB1, INO80D, RALYL, RC3H2, RNF122, KIAA0408,
VCAM1, PGM5, ULBP3, IAPP, TMEM130, MMP16, CEP128, VPS37A, DIRAS2, ACADVL, CACNA2D1, NWD2, NOL11, SEMA4G, WAC, RAB14, PGR, CC2D2A, ANKRD10, NAT8B, USP32, NLK, SLITRK1, GABRB2, STK36,
TEX2, NAV3, SORBS2, PCDHAC2, RPAIN, XBP1, PCDHB11, CDC27, ULBP1, SULT4A1, MFSD11, PHKA1, DMRT3, TLE5, ITCH, CBLN1, RNASEL, ETNK1, NFAT5, STRADA, SMYD4, CCSAP, INTS6L, CSRNP3, CBLN2,
NEXMIF, CCDC89, EPHA3, ATP6V1B2, TSC22D1, ZCCHC14, RUNX1T1, FGFR1OP2, HP1BP3, TUBB2B, CACNA2D2, ZFAND4, TFAP2B, SMG6, GTF3C2, TMEM178A, KCNQ2, MED1, USP7, SEC61G, RTN4, ASB5, DDA1, NTRK2, CHD9,
SFI1, DMRTA2, RASAL2, MTMR7, FEZF2, LRRC46, MIR100HG, ZBTB20, DNAAF10, MID2, AKAP9, TMLHE, HERC2, RGS17, SRCAP, NECAB2, ASTN1, SLC22A5, GCN1, ELAVL1, FRMPD3, CD1D, NARF, CUL9, NCAN,
TMCC1, NXPH4, ST3GAL6, CRHBP, CAMTA1, SMURF2, TRIM2, RIC8B, SRSF12, STMN2, EIF2S1, PTN, HECW1, GATC, LEMD1, MSI2, MAST1, TRIM37, OPRL1, ENPP5, ZIC3, USP6, GNB5, H3-5, PCDH9,
TMEFF2, GRID2, SCD, SGIP1, ASPM, NEUROG2, TTBK2, LRRTM3, SRP19, ALYREF, GPR85, SIPA1L2, DPYSL4, PCDH11X, GOLIM4, UGP2, ZIC5, SAMD14, FHAD1, EMX2, CCSER1, H3C15, AGFG2, PCDH18, NXN,
NAP1L3, LRTM1, ZNF511, C2CD5, BCL11A, PURB, SNHG11, NPTX1, GJD2, CALB2, CHST15, HCFC2, CPEB4, CTSO, KAT7, HMG20A, LANCL3, CHRNA4, LSM1, EDIL3, TAL2, SYT4, TMEM107, CNTLN, ZMAT4,
WNT7B, STMN4, TENM3, KCND3, SLC10A7, PRTN3, EPHA5, CIB2, NAPB, RNF130, STOX2, SNCAIP, SCG5, GSX1, BNC2, GSTM3, PCDHB5, KDM5C, CD200, OTX2, CMTR2, ZZEF1, MAGI1, SMG1, FN3KRP,
LBX1, SRCIN1, PCDHA2, ZNF454, MEIS1, RUFY1, CCDC85A, NR2C2, PCDHB3, TSPOAP1, NCKAP5, ZRSR2P1, PTBP2, RAB1A, GPM6A, NPPC, ZMAT1, CMTR1, PCDHA11, RAB40B, SMIM7, DPP6, WDR17, DCLK1, CNOT7,
CXADR, TFAP2A, NPAS3, CNTNAP2, TOP2A, CHAC2, EPN2, GABRB3, GDAP1, NSD1, AAK1, BTG1, FAM181B, NTRK3, TM9SF3, NIPBL, ZNF319, NXF3, NHLH2, PDE1C, LGR5, ELF2, KATNAL2, IRS4, LHX9,
DCAF7, PCDHA8, CTTNBP2, PCDHA5, RELCH, CKLF, CHL1, KCNA5, TAOK1, GAS2, GABARAPL2, AP1AR, USP22, VTI1A, PNO1, CALB1, TCF7, RAB3C, MFAP2, PLEKHA6, EPB41, PCDHA13, ULK2, NBEA, SLC16A2,
RGS8, CNPY1, PAPPA2, PTHLH, DPF3, CYB5B, KIAA0753, ELAVL3, NF2, SPRED2, KLF7, CDH4, PRKY, CENPV, MGST1, DCX, FOXK2, RAPGEF5, ASH2L, PCDHA1, PGBD1, ERLEC1, MAPT, SLC17A6, UBR5,
SNRPB2, CNTN1, TTC19, PCDHA4, GABRA1, SEL1L3, NSG1, TMEM17, LMX1A, MAB21L2, PISD, RELN, RSPO1, IFT70B, NTNG1, KCTD8, LIMD2, DLG4, ZNF407, WNK1, CMPK1, PBX1, AMER2, LRRC49, UBE2G1,
NAT2, FAXC, BRD8, SIN3B, EXOC8, LCORL, GALNT13, CCBE1, TIMP2, CEP41, H2BC5, KCNB1, FRMD4A, CDKN2AIP, SRR, ARL5B, VLDLR, SOX9, RAPGEF6, PNMA8A, RAB39A, RBFOX1, FZD10, CDH8, CTCF,
PHYHIPL, MIR9-2HG, CCDC157, FANCL, PCM1, TRIM24, SMAD1, SMOC1, ABCD2, VRK2, ZIC1, CDC42, PRPSAP2, TLE1, VPS13C, PEX13, DNAJC1, TPMT, MEG3, KANSL1, TMEM178B, CUX1, WNT5A, MAP3K10, EPHA10,
PDE1B, PNPT1, KCNK10, MTF2, GC, CBLB, ZNF292, PAK5, INTS10, RGS2, HUS1, XPO1, PCDH11Y, KLF12, GLCCI1, THSD7A, COL23A1, LNPK, OLIG2, ELAVL4, KIF21A, WNT8B, TRPS1, CBFA2T3, NR2E1,
MAP1B, FUNDC2, ZIC4, GCA, NUP133, SDF4, PMFBP1, NAT8, ST8SIA4, SLC25A53, FBXW11, ID3, CACNA1G, DNAAF9, CLOCK, SRRM4, DBH, CHST1, CALY, RAB40A, DNMT3A, AFTPH, DZIP3, GALNT1, DGKE,
EBF3, MAGEL2, SLC1A4, USP8, GPRASP2, ONECUT1, SLIT2, ZNRF1, PELI1, FOXP2, LYPD1, TUBB2A, SLIT1, CACFD1, PSME4, TENM2, FUS, MTUS2, ZNF286A, GPSM2, MAPK8IP2, ARHGAP33, AFF4, NOL4, PDPR,
TRIM41, PLEKHG1, DBNDD1, VAV3, LRATD1, SVIP, TFAP2C, ACAT1, DSCAM, MCF2L, ULBP2, ASF1B, PCDHB4, RNF182, PRR36, ARMCX5-GPRASP2, AKAP6, ARHGEF9, PIMREG, SRRM3, SORCS1, MAU2, LMX1B, RUNX3, LSM11,
HSPA12A, MYT1L, NALCN, EML6, RUFY3, STMN3, DDHD2, HOOK3, ZKSCAN1, RIPOR2, LHX2, H3-3A, RSPO2, RBFOX3, HSDL1, EOMES, PTPRO, NEURL4, ABCB10, DRC2, DNER, SIRT7, SFSWAP, SLC16A7, TXLNB,
PDLIM4, CAND1, TLX1, WFDC1, PRDM16, STK33, SHOX2, GLI3, TATDN1, PRPF38A, REM2, SOX11, SLC8A1, TET2, MPP3, SCN3A, ATP2B2, MED15, CCDC88A, TMPO, VPS54, FSTL5, EHBP1, TUBE1, TUBGCP2,
HOMER2, MAP2, TMEM98, SETD5, ARMH4, SPECC1, TMOD2, KIF3C, ITIH5, SNAP91, RTN4RL1, CACNG8, DCAF1, PNMA8B, OTX1, ASCL1, HSBP1, DIS3L2, ATF7IP, GNAS, LRATD2, SGCE, ATP7B, NDRG4, ELMOD2,
TRPC3, SRRM2, NECTIN3, MYO9B, RNF170, SUZ12, CDH7, ARGLU1, GLG1, SELENOM, NRSN1, MAGEE1, FBLL1, RICTOR, ERAL1, PCDHA10, EDEM3, KCNC2, SKOR1, PCDHB12, DOCK10, FAM149A, CADM2, DMRTC1, TMX4,
PDP2, RNF166, PGBD2, HELZ, JAKMIP2, DERL2, UBE2B, ATG16L2, CACNG4, APPBP2, SRPK3, TERF2IP, SLC25A30, PPP1R3C, NAT1, MSI1, TUBB3, DDX19B, TTI2, ELDR, NDNF, NUSAP1, DNAJB14, SLITRK6, PAK3,
CHD8, SPA17, HOXB1, E2F2, SYT1, RBM39, BOC, SSBP2, DPP10, SENP7, CENPU, HMGXB4, BRD7, CNTNAP4, KIF13A, IFTAP, SMPD3, TRIO, PAFAH1B1, POLB, TNPO2, PRKX, KIF5C, RAB5B, ID1,
ETAA1, ACSL6, VEGFC, FANK1, STAU2, MINDY2, APLP1, NFASC, B3GNT2, AP3B2, PXYLP1, PEX11G, NTPCR, TENM1, HEATR6, TFAP2D, BARHL2, RAB3A, SMPDL3A, PANK3, RUNDC3A, ZCCHC12, DZANK1, GRIA3, PAX3,
ANKRD11, LMO2, IGFBPL1, TNRC6C, NEGR1, NRXN1, POU4F2, PCDHAC1, LCOR, CAMK2N1, ZNF207, FSIP1, HAP1, DRGX, EBF2, MACO1, IFT70A, LIN7A, DCUN1D2, PHACTR3, KIAA0513, SPAG5, SLC45A3, ADGRG1, BMPR1B,
FZD6, DDX19A, VWA5A, POU3F4, CYFIP2, PUS10, KCND2, BAG4, CELF4, DOCK7, RIMS1, MCM5, SLC1A2, SRGAP3, WSCD1, KIF1B, PPFIA2, CBX3, CORO1A, WNT3, PMM2, GNAO1, CLCN3, KMT2E, LRRC45,
CDH22, TNIK, SEZ6, RPS6KB1, LEF1, LRBA, TOX3, CLMP, KCNQ1OT1, H3C14, USP34, SPTBN1, RAB9B, CEP68, MED13, SCMH1, GPRIN2, PPP3R1, PSD2, ACOX1, DPYSL3, POU4F1, WWOX, RASGRP1, FUT9,
NPEPPS, SERPINI1, NSD3, ID2, GAP43, MYT1, PCDHA7, SNX27, PCDHA3, ZCCHC18, ANKRD37, SIRT5, ZNF286B, PAX7, KDM5D, SLC4A7, FMN2, SERTAD2, PWWP2A, NMNAT2, SPICE1, DNAJA4, ZNF354C, CNRIP1, GLRA1,
DCC, MARCHF1, ARX, PPM1E, TCF12, SNF8, SLC25A12, LONP2, ZNF423, LMLN, ADCY5, FADS1, PCDHA9, DYNC1LI2, PPP4R3B, TSPAN18, TCEAL1, PCDHA6, ZNF711, PDZD8, ATP8A1, H3C13, RSPO3, TFAP2E, SAMD5,
WDPCP, RAB27B, LYRM9, CSDC2, EBF1, MBTD1, GPR22
